Organism: Homo sapiens
Source: CM4AI KOLF21J CRISPRi Gene Perturbation Atlas, Harmonizome

Up-regulated genes (201):
AARS1, ABCA8, ACOT12, AMELX, ANKK1, ANKRD55, APRT, AQP10, ARL5C, ASB4, ASCL5, BCL9, BRWD3, C2orf66, C6orf58, CABCOCO1, CALY, CATIP, CCDC159, CCPG1, CCR3, CD5, CD8B2, CEACAM21, CFAP45,
CFAP92, CFHR3, CFHR5, CHRFAM7A, CHST5, CLCA4, CLEC1A, CLEC4F, CNGB1, COL20A1, COMP, COX7B2, COXFA4L2, CPA2, CXCL1, CYP2A6, CYP4A11, DMWD, DNAH8, DNAJC22, DNTT, EFR3A, EIF6, ERVW-1, FAM90A26,
FBXW7, FGF17, FGF23, FGF6, FPR3, FUT6, GJA5, GJD4, GNG13, GOLGA6B, GPR149, GPR52, HHIPL2, HORMAD1, HSPB7, IGFBP5, IKBIP, IL12A, IL19, IL1B, IL22RA1, IL2RB, IL32, INTS4, IQUB,
IRX1, IRX3, ISLR, ITGBL1, KCNK3, KLHL1, KLK12, KRT80, LCN9, LGALS2, LGALS4, LIPH, LOC124903372, LPO, LY6K, MARCKS, MBLAC1, MEIKIN, MEPE, MGARP, MLC1, MOV10L1, MST1, MSX2, MUCL3,
NANOS2, NCALD, NDUFB7, NDUFS2, NKX6-1, NLRP6, NOXA1, NRSN1, NUGGC, OCEL1, OR10A2, OR1D2, OR4D9, OXGR1, PABPN1L, PAX3, PAX4, PBX1, PCDHB11, PCDHB15, PCDHGB5, PGP, PHF20, PHF24, PKDREJ,
PRKAR1B, PROM1, PRSS38, PRSS48, PSENEN, RAB44, RABEP2, RASA4, RASL10A, RBP4, RCOR3, RCSD1, RD3, RNF183, ROBO4, RSPO1, RTN4RL2, RUBCN, S100A14, SBNO2, SCML1, SCNN1D, SDSL, SERPINA11, SFTPA1,
SIRPA, SLC12A6, SLC22A9, SLC30A2, SLC9C1, SMG8, SOFU1, SOHLH1, SOST, SOX17, SOX5, SP5, SP7, SPACA7, SPATA3, SPDYE6, SPEGNB, SPINK13, SPMAP2L, SPMIP11, SPRR2G, SQOR, SRMS, SSTR1, SSTR5,
STING1, TAS1R2, TGM4, TMC2, TMEM217, TMEM260, TMPRSS11F, TNFRSF19, TNIP3, TPBGL, TRIM66, TRMT1, TSPAN19, TSSK1B, TTI2, TUSC3, TXNDC8, UPF2, UROC1, XKR3, ZC3H11B, ZNF556, ZNF609, ZNF80, ZNF98,
ZNRF1

Silenced gene: CLCN2
